GSE155305_2_v_1_ifitm3_mouse
Mus musculus (genes given as human orthologs), Harmonizome dataset RummaGEO Gene Perturbation Signatures

bcr abl1 wt hematopoietic malignancy pre b cells transformed ifitm3+/+ oncogene vs nras g12d ifitm3 ko hematopoietic malignancy pre b cells transformed / oncogene (RummaGEO, )

Study: GSE155305
Link: https://rummageo.com/term-search?q=GSE155305
Set type: gene perturbation
Association: gene-gene perturbation associations by differential expression of genes across RNA-seq samples from NCBI GEO
Measurement: gene expression by RNA-seq

Increased expression (1291):
EGR1, RALGPS2, CPT1A, SUCO, SPAG9, LIMK1, PACS1, IPCEF1, CCDC80, AHSG, C1QTNF6, RUNX1, SNX14, SIK2, AXL, ZC4H2, CD44, CLTB, VASP, MORC2, ATP1B3, P2RY13, ATP8B4, RASAL3, PGF,
PLOD2, BAZ2B, GSAP, RTL5, AEN, FAM171A1, IZUMO1R, PDE10A, PLXND1, NAB2, METAP1D, MYO1E, CLEC4F, CXXC5, TMSB10, FNBP1, TEP1, WARS2, B4GALNT4, DYNLT2, GOLM1, PDE8A, ISYNA1, FSTL5, HGSNAT,
SCIN, KAT2B, NIBAN1, RCAN1, TMEM121, PDCD6IP, PLPP3, DKKL1, AKR1E2, PTPRE, SLC5A5, MPRIP, SETD1A, RUNX3, CR2, ALOX5, NT5E, MPZL3, CDH17, CNN1, TAPBPL, IFIH1, UBA1, NKD2, EID1,
SIAE, RPS6KA5, EFHD1, NRXN1, FAM3C, HSPA4L, LCP2, MYD88, SOX12, PLA2G4A, IL1RN, C3orf18, EGLN3, NDNF, TPCN1, NCOA3, PLCB2, XYLB, SEPTIN9, C2CD2, INPP5D, KCNIP3, ACSF2, MARCHF1, RBP1,
EPSTI1, ALOX5AP, DUSP6, SNX9, RETREG1, SPAAR, COL11A1, SLC14A1, P2RY6, PLSCR4, VAMP3, AHCYL2, PLEKHA5, ROCK2, SLC60A1, TRIP12, SELENOM, ZCCHC2, CRLF1, SPIN4, CSRNP1, MYO1C, ALCAM, ENG, MIMS2,
MCM3AP, CERS6, ITGB2, TECPR1, DDB1, PRKD3, GIMAP4, YDJC, ST6GALNAC3, NNT, FMN2, VAV3, CDR2, INPP4A, TRAFD1, UBLCP1, DYNLT3, XRCC6, IPO9, MED12L, PLAGL2, EPHA5, ZNF449, TRIM32, GAN,
JAML, ENC1, AOPEP, HES1, ZNF704, TJP2, PIGR, GSN, ETV4, MRS2, TUBB6, HIC1, USP6NL, SMAP2, FNDC3A, SMAD1, ABI3, WWP2, CFAP54, ETV6, PAK2, FUT8, MARCKS, IMPDH1, CCR1,
ZNF358, PRAG1, NRG4, MSR1, BCL9L, POMGNT2, WNT1, PPRC1, TMEM140, SFMBT1, E2F6, PMAIP1, LIFR, MARCHF8, MBD6, PDE5A, EFR3A, IFT43, ARRB2, SYTL2, GMFG, TLE5, TM6SF1, CASTOR2, CTNND2,
EPHA2, POLR2A, CALR, ATP6V0A1, PI4K2B, CHST2, IGLL1, GRB10, ANKRD44, JADE2, CHD4, BAZ1A, GPD2, GPM6B, PPP1R9B, RAG1, LRP5, HGFAC, RYK, DNAJB14, DNTT, S100A6, PLA2G15, USP53, VANGL2,
NUAK1, CYBB, PIDD1, FOXRED2, LRP8, HS1BP3, UNC5B, RASSF3, APOBEC4, NT5DC3, SLC25A53, CCDC88B, SPINDOC, RTN1, SLC30A1, PRUNE2, ANKH, NFATC1, SCML4, ITPK1, SYNPO, AKNA, CERS4, ATP2B4, ITM2C,
TACC1, TMEM98, ZMIZ1, DGKI, SIRPA, GRAP2, SETD7, SNX19, METTL25B, NAGA, CACNA1B, RAMP1, PAX7, SETBP1, TENM4, MGAT5, MDM2, DZIP1, CRYL1, SERPINI1, FAT4, FLT4, KLHL5, STAM, TNFSF4,
NEFH, C9orf152, BTG2, GPR18, DEPTOR, DNAI1, MMP13, YPEL2, TET3, ASAH2, SMARCA2, IL1RAP, RGS3, ACO1, ADCY6, DOK2, OXSM, PPIC, FCHSD2, CLCF1, STAP1, AGO4, WDFY3, CA9, CRYAB,
ELOVL6, EBF1, RREB1, CALHM6, EPCAM, ANKRD33B, CD244, SOX13, NR1H4, ARRB1, SH3KBP1, WDR19, OAF, STX7, GIGYF2, ARHGAP45, ATN1, ETHE1, SH2B3, CPE, ABCC1, KIF3B, PTMS, GPR183, FILIP1,
CRTAM, RBPMS, TSR1, LRRK2, NEK4, PRR13, ZBTB38, NHLRC1, TM9SF2, MTCL2, MCTP2, TRIM56, SUSD3, EAF1, SLC20A1, URGCP, CACNB1, MFSD12, ABCB10, COTL1, TCF12, PLEKHA3, IFT88, ZCCHC18, GPR171,
HEATR3, ANXA11, TRIM24, PADI2, CLDN12, CA2, NIBAN3, NOTCH1, DIP2A, TJP3, SEC24D, AHDC1, MOSPD3, GTSE1, STING1, PTPRO, PDE3B, PFKFB3, RASGRF2, PRKAR2A, POFUT3, UBE4A, WLS, ANTXR2, MYO7A,
KCTD12, ARL5C, CDK14, LRSAM1, PTGS1, DNAJC15, TNFRSF1B, SLC19A2, GJA1, HSPA5, SPECC1, TMEM63B, PTCHD1, CYTH3, AMMECR1, CASS4, VEGFC, GSTO1, FGL2, PCDH11X, DTX3L, DRC7, AK4, TMEM106A, ANKRD13B,
IRS1, ROBO3, TNNT3, FURIN, DHRS3, SIPA1L2, TBC1D9, RPS27L, EPS8, KCNMB1, GASK1B, CD74, FHL3, HS3ST2, DTX3, HAP1, SNX18, ABI2, GOLIM4, SLC26A1, TNNT2, RBP4, SMIM24, UHRF2, EMP1,
GPR34, SLC68A1, MACIR, BANK1, BLNK, AIM2, TYMS, CCR2, USP54, LRP12, ACTN1, AASS, RHOJ, RGS8, AMOTL1, BRD4, MANBA, CD36, HTR2A, EFHC1, PTGFRN, MINK1, STUM, GNG11, PCNX1,
SERPINE2, NR1D1, PARP4, RGMB, AGO1, DAAM1, IFNAR1, NCOR1, TOR1AIP1, SSBP3, SMTNL2, DIO2, DAG1, PPP1R16B, NANOS3, NFIC, CRTC1, RASAL2, USP36, REP15, WNT6, PTOV1, RFLNB, IQCE, NET1,
HERC3, STK26, EPN2, ITGAL, CAMK2N1, ELOVL7, CEP126, ZSWIM8, TRIO, SPCS1, SYT1, MADD, NBDY, NPTX1, EGR2, GRM4, ITM2A, ANKRD52, KIAA1549, KLHL42, PITPNM1, PGR, PIK3R6, FHOD1, TMEM131,
SETD1B, H1-10, NES, MAPKBP1, GFPT1, SMCR8, SRRT, PDE4A, RNF169, SMIM36, MAFF, C6orf132, ZKSCAN7, RHBDF2, EID2, RCBTB1, ITPR1, HACD1, MAP2K6, ITGA5, MAPK7, CD200, SEMA7A, DTX4, HIVEP3,
CLSTN1, LIMD1, GANAB, B3GALT5, ZNF592, RABL2B, HK1, CNTLN, PTAFR, LUZP1, PKP3, NOC3L, MMP14, IRS2, ZC3HAV1, ZC3H13, GRK4, LRGUK, KIF19, KLHL7, ERG, LRRK1, AP2B1, UGGT2, APC,
ANKRD28, UBE2Q2, PTGIR, AIFM2, PLEKHO2, ARHGAP22, KLF4, TAP2, UBQLN2, PROKR1, PDCD1, WIPF2, CUL7, COL6A2, TAB2, RET, CCDC90B, SCN4B, LRRFIP1, PPP1R18, TSPAN12, TPD52, LPCAT4, KCNA5, DAB2IP,
RGS1, ACP6, CRIM1, NR4A3, BMPR2, XXYLT1, CDHR2, ADD3, ARHGAP5, PTPN21, KCNK6, MAP3K20, GLT8D1, ADAM15, GSTK1, CCDC112, NMRK1, ADGRA3, DPH6, MICAL3, NDOR1, IGSF5, MAP4K4, CAMKK1, ERC1,
CAPG, PDE4B, GNA15, CDH4, ZNF395, RAG2, PHF8, SPECC1L, TDRD7, C1QTNF12, ZMAT3, EEF2K, SNX29, PTPN12, CACNA1H, AFF4, EXT1, ITPKB, PLA2G2F, UNC45A, MED13L, SCEL, PRNP, SECISBP2L, FAM43A,
JAK1, RAMP3, MMD, GINS2, KIF3C, ZNF287, PALD1, MBP, TTC39B, DCLK3, TCF7L2, CFAP418, DHX40, PDLIM7, CDKN1A, CPLX2, C3orf80, DNMT3B, OTULINL, GALNT6, LRRC49, ITGA4, TUSC1, PHLDA1, METRNL,
CSNK1G1, FZR1, RGL1, MLANA, LDLRAD4, SNED1, DRC9, SLC35B4, USP15, SORL1, HLA-DMB, B3GNT7, SLC43A2, RNASE12, TSPAN2, AMPD2, RASSF4, HSP90B1, GCNT1, TMOD1, TEAD2, DIAPH1, TMEM154, COA5, TNC,
SHISA5, IDUA, ANKRD17, TMTC3, SKIL, MARVELD1, B4GALNT1, EEIG2, CYP39A1, TACR1, CHRM3, SGPP1, AIF1L, PRKCA, GSE1, SVIL, SGK3, STAU2, RAB3GAP2, CTNNA1, RPS6KC1, LMTK1, JUN, HILPDA, TBXA2R,
KCNE3, SH3BGRL2, ABCG2, EDRF1, POU6F1, DUSP7, GPC2, ITGA3, SPATA13, SHB, MAPRE3, MRTFB, TRIM68, ST8SIA6, MAML3, SIRT3, ANKRD63, IPO8, KMT2E, TUT7, AFF3, PLEKHG1, SLC35D2, CCNG1, NOL4L,
HIP1R, INF2, ZEB1, RHOB, REPS1, ELF4, HELZ2, PARP3, MAPKAPK2, DKK4, HMOX1, MYO1F, ADGRG3, CORO2A, CYRIA, ARPP21, CECR2, S100A10, MDC1, ARHGAP18, TAC4, ARHGEF2, ABHD15, ZFP36L1, PTPN7,
DACH2, PLCG2, NEK6, PDCD1LG2, PANK1, ZNFX1, ZSCAN12, RIPOR1, LITAF, POU3F1, CTSC, TNRC6A, PRKAA2, NCKAP1, ARHGAP4, GABBR1, TIAM1, DPP4, MUC13, BTBD3, TARBP1, VIPR2, MAP1LC3A, DDIT4L, RNASE6,
GNG4, PXDC1, NIN, GFRA2, WNT10A, GAREM1, CLIC6, MEF2C, PTTG1, P2RY14, HRH2, PNN, GAS7, MCTP1, ZFP3, OR9A4, SLC29A3, TREM1, DLX1, COL15A1, WDR47, PRRG4, THRA, GIMAP8, USP12,
ADA, EHD3, ANPEP, RBL2, DENND2C, MGAT4B, GLDC, ISM1, NR2C1, PLCD4, KITLG, BBX, ABHD2, TOR1AIP2, RAB23, SPATA6, CHD9, MAPRE1, RIPK3, PLEK, TMBIM4, TMBIM1, STK38L, MRPL48, CD96,
NRIP1, CNGA2, FOXA3, SEMA3G, NLRC4, DOCK9, LIF, SOCS3, NAP1L3, ME1, DYRK2, GTPBP10, PRKCQ, TTC8, CFAP45, SCAP, SLC2A6, LAX1, BCL6, MYO18A, CUX1, GFRA1, TNF, TCF7, ARSA,
FHIP1A, MDM4, SMG7, ETS2, PLXDC2, QSOX1, NHSL1, HNF1B, AGPAT4, MICALL2, MYO1D, MYORG, PLAGL1, FXYD5, MXD1, STARD8, FUBP3, FTH1, IGF1R, ADAMTS7, FRMD6, PARP8, SIGIRR, CD3G, SMOC1,
NID2, ARHGAP42, IL1R2, ERCC5, KIF16B, EXOC4, KLF3, ABHD6, CD5, COLQ, TXNRD1, EPAS1, PSRC1, PIK3CD, SEMA6D, MTMR1, TNFAIP3, GIPC3, CBFA2T3, PGAP2, HPGD, UBAP2L, RASA3, TOP3B, SPTBN1,
EEIG1, ITPRIPL2, TXLNB, FOXJ2, GNG2, ENDOD1, BTLA, NCF2, ITGA9, GALNT11, SSH3, ARHGEF9, CLEC5A, SLC5A9, CBLB, ICA1, EIF4G3, PLK2, VCL, ZNF623, PDGFRA, HHEX, AKIP1, TP53BP1, KIFAP3,
C22orf39, RIOX2, CEP250, APOC2, ANKS1A, ZNRF1, IL2RB, S100A3, NAV2, PAN3, ARHGEF6, FBXO4, TLE3, CEP120, TGM2, SORCS2, MAPKAPK3, CEP290, SCAF8, FCER2, ITGAV, PDZD2, SMCO4, ARMC3, MITF,
SH3PXD2A, ACAP2, MVB12B, SATB1, SQSTM1, CYTH4, LMO2, NSD1, CRACDL, RHCG, KMT5B, GLMP, SLC40A1, GAB3, PHTF2, MBNL1, HLA-DMA, DDX46, MYH6, ARHGAP21, SGK1, CYFIP1, TAOK3, GRM6, KIAA1671,
C3orf70, SMIM22, PRDM2, DMXL2, SMIM13, FAM13B, SNTB1, SAMD9L, ARHGEF5, TENT5A, PYGM, TRMT9B, RFK, SLC7A7, ANK3, MAP4K2, ADARB1, TMEM59L, BMAL1, CD55, KIF13A, MYH9, EIF2S3, SCIMP, LPIN1,
CCL5, MAP3K7, PIK3CG, FCMR, COL27A1, LTA, KDM5C, CFP, SPP1, ELOA, ARAP1, SELENOP, NCF4, SH2D5, PBXIP1, USP8, P2RY12, SLC15A3, PRDM8, STXBP6, MGRN1, PON3, FFAR4, NFAM1, SLC75A1,
SLC12A7, L3MBTL3, UBE3C, PLXNB1, ZC3H12C, PREB, SESN3, DENND3, MAN1A1, MLKL, RABGAP1L, PRR5, RAB44, BRIP1, FOXP1, LCP1, PLXNA3, INKA2, CLNK, FOXO1, OXR1, TRPA1, MYO9B, ZBTB4, CD200R1,
PDGFA, GGH, HOPX, CKB, TLN1, SMTN, CCND1, LSP1, DQX1, PPAN, MSRB2, CRAT, OR5AU1, RAB3D, ZNF558, TNS3, STAT4, ERCC4, S100A13, GPR65, TMEM100, FAM131A, PRXL2A, LACC1, CAMK2B,
AKAP13, PEAR1, TACC2, LRRC32, KCNK5, FAM32A, MTRF1, BID, CAMK1D, HK3, GPR174, SLCO4A1, APOBEC3H, ATP11B, LY86, TAMALIN, MPP1, HCK, RNASE4, ZNF365, TANC1, AVEN, NUP153, SLITRK3, PLA1A,
STAT3, CISH, MIER3, CAV2, P2RY2, XBP1, CLDN1, KDM6A, TBC1D8B, ITGA1, MOSPD2, KBTBD11, SMAGP, IKZF4, GPR137B, ARHGAP25, KIF17, NISCH, APOBR, RDH10, PABPC5, IRF1, GRB7, SKI, SLC16A14,
VPS37C, PERP, DPEP2, NRXN2, ZNF831, CERK, CDK6, HABP4, CD93, CD47, RUNX2, DENND2B, HIP1, NPHP1, RASSF2, P4HTM, CYP4V2, BRPF3, PCDHGC3, FAM168A, ANXA1, PGLYRP2, BCL6B, N4BP2L1, HTRA3,
PRRC2A, INPP4B, PRCP, TSPAN31, PTPRM, ADGRL2, ASAP1, ALDH4A1, LEF1, ABR, ZSWIM6, CHST11, RSU1, SESTD1, CEP170B, ZNF142, TNFSF11, KYAT3, BTBD6, LPIN2, VAT1L, C6orf141, PXN, TMEM238, IRAK2,
SNN, SFT2D2, TMEM119, PRKCH, SLC25A51, N4BP1, FCRL6, C12orf75, SDR39U1, ECE1, RRP12, RHOF, TTBK2, SOCS5, UACA, GOSR1, BLTP3B, BCL3, GM2A, C12orf42, DGLUCY, PIK3R1, ASPH, TAGLN2, SLC29A1,
BMF, POGLUT1, EVI2A, TES, IRF9, TMCC2, MAFK, FLNB, PJA1, PEA15, OGFRL1, SSC5D, CEP85L, COXFA4L3, SSH2, NBEAL2, ADGRG1, PIM1, MAN2A2, HPSE, KLHDC8B, ART4, PLCB3, S1PR3, DMPK,
MPP2, CD52, SULF2, HIVEP2, UBA7, EEF1AKMT1, LASP1, PCGF3, TLN2, TSPAN13, SEMA5A, PROS1, WDR35, SPRY4, BAHD1, ACER3, WWC2, STK10, CD83, TMEM255A, PIP4K2A, DUSP5, XPNPEP1, HNRNPUL2, PMEPA1,
CTNND1, FAM131B, CSRP1, PLCG1, OPTN, ZNF385A, MSN, TLR2, MXD4, ANKRD6, TXNDC15, EHD4, SERPINF1, DGKA, SLC16A12, NEURL3, IDS, PAG1, DHRS11, MAP4K3, CCL2, GRAMD1B, NPC1, UNC13D, AHRR,
ZNF182, PNPLA6, SSH1, GAB1, NHS, FNDC9, TARS3, HSD17B11, COL6A1, FRMD4A, MTCL1, KCTD16, CDS1, CIBAR1, ANGPTL2, VKORC1

Decreased expression (1061):
PIGH MAGOHB USP1 MTHFD1L NFYA HMGCLL1 ARL2 CD53 HMGN2 ZNF180 SCARB1 NFYB TMCO4 CSNK1A1 RPSA CTH SSU72 NDUFB11 IGF2BP3 SLC15A2 RPS13 ARHGAP10 NPC2 RPL36A MARCKSL1
PSMB1 FCRLA FNBP1L TNFRSF13B PXK LRTM2 SAP30 GNAS LPCAT2 HNRNPA1 ARF4 SDHAF2 TNKS2 TTC21B TUBGCP2 CNKSR3 PKM ZDHHC15 SCPEP1 PARN RSPRY1 SC5D HAT1 CPM EIF3E
VEZF1 CDC7 MOGS ABCB6 LPCAT1 IFT46 NDE1 IDH2 CTNNAL1 SAPCD1 TRAM1 PHF19 CDCA2 TMEM123 EIF3H MAP4K1 CTBP1 OXCT1 DENND1A XPC BIRC5 POLG ANKRD46 RPL32 CENPQ
XNDC1N IGFBP4 RPL13A TOM1L2 URI1 GDI2 RPL3 DTYMK SNRPB CDCA3 EMG1 SELENOW ABCB8 FDPS CRYBG1 SNRPD2 MYCN PPARD UMOD NDUFC2 BTBD2 USP40 POLE2 NARS1 RGS2
FKBP3 ASB7 EMP3 PTGES2 ITPA MYO5A SLAMF9 EMID1 CUEDC1 GBE1 THOC6 SLC7A5 RPL31 REEP5 OAT KIF21B EPOP SLC22A5 ARHGAP17 MYL12B PEX39 RTCB LIPA PGAM1 FAU
XRCC5 SNAPC2 DESI2 NUP37 ETFA ITPRID2 NADK2 IFT27 STRBP BTRC L3MBTL2 CCT2 C1QL1 HDAC6 BCL2L13 DAP PLRG1 HMGN1 DDX1 IRF4 EIF2A SNRPG TMX2 RPL23A SLC3A2
RPL26 DPF1 RNASEH2A RAD51B ATP5F1C NOP53 MCCC2 E2F2 USP44 AURKB ATF5 EIF2S2 SAMD1 ASS1 PDCD6 DGUOK RPL23 MAT2B VPS36 RASA2 GUSB POGLUT2 GPR132 GALNS RFC4
TBC1D16 CKAP2 LSMEM1 GPR155 LIPT2-AS1 RNF2 SIPA1L1 TOPBP1 VEGFA PAX5 PAOX ACSS1 LY9 NACA ATL2 PLAC8 SQLE PDCD2 S100PBP CEP85 PRELID2 LSM3 NUP210 ERG28 ACOT13
HDAC7 APH1B NEK8 CD19 PAFAH1B3 CIAO2A SUN2 CHPF HNRNPK UBE2B RPS24 TIMM22 SLC44A2 FRAT2 SLC39A8 RAB9A TIMELESS METRN PPM1G KNSTRN B4GALT4 GARS1 HECA THAP11 CMAS
EZH2 MRE11 TFB1M RFC1 MC1R RPL21 JAKMIP1 DLST EZR COX16 ZMPSTE24 APEX1 PSKH1 ITGA6 WDR48 MIA2 KLF2 SMG9 NCOA1 RPAP3 ABCG1 CDCA4 SLBP UBA2 IAH1
CISD1 PAK1IP1 SLC1A4 ASIP NIPSNAP2 SGMS1 ASF1B PLXNA1 RPS16 ATXN10 CNIH1 TK1 NDUFA8 ING1 AURKAIP1 NAPA KLHL24 IFRD1 STK39 TRIOBP RPL7 PTK2B ENDOU TTC32 GKAP1
DBP ST6GAL1 ZNF521 HMGXB4 FSD2 TCEAL9 CLCN3 SLC2A1 RFWD3 SLC2A3 MACO1 OIP5 DDRGK1 CORO7 EIF1B NUDT21 RHOBTB2 RNF130 FASTK LSS OGFOD3 ABLIM1 CC2D1A RPS5 EIF4B
ENPEP MTARC2 TRAPPC12 SOCS2 ATPAF1 EIPR1 ZNF512B RPS15A SYPL1 ATAD1 ITPKA CASD1 SEC62 FAM216A RTKN2 DDAH2 C19orf44 CAND2 PTP4A2 DNAJB1 TUBB3 ATP10A BLK NONO NADK
SRSF7 RPL41 RPL22 DHCR24 ENO3 PEX5L RRM2B CSK TMEM243 RENBP CASP7 MAX PGM1 STRN4 TSPAN5 FAAP20 NDC80 R3HCC1 IDH3B DAP3 GHITM SLC37A1 RBM22 CEP44 CROCC
NDUFB6 RPS6KA1 TMEM165 RPS3A BUB1B THUMPD3 MPLKIP NOPCHAP1 DCUN1D5 NMT1 TMEM64 GCAT PSMA5 DDX52 BANF1 NUF2 HDAC9 HINT1 C14orf93 DGKD SLC38A6 MRGBP PITPNM2 TXN BEND4
NSMCE4A PSME4 GNPTAB PDK1 SNRPE TDRKH MAP3K1 MCRS1 NSA2 PRSS57 RPS23 CKAP2L TRNT1 UCK2 HDAC8 CRY1 CNEP1R1 VRK3 KDM8 RPL38 LXN GPHN PYCR1 CAMK2D BCAT1
PRKAG2 TFAM EIF4E3 FADS1 LTBP4 MYG1 RPL34 SP4 NUP107 TCF25 KIF7 EEF1A1 ATP6V1G1 ECH1 XYLT1 CDC16 PHF10 MRC1 RPL9 NEDD4 HERPUD1 BABAM1 PLK1 FANCE PIK3R2
EIF4E2 LIMD2 VAMP4 RNF150 UBR7 LSM14A AIDA TIPARP B3GNT8 SNRPD1 NUP85 UQCRFS1 TRPT1 CDCA8 PCBP3 IGBP1 GRSF1 ARPC5L GRN ZNF316 ZAP70 CENPN RPS17 TGFBRAP1 RPS4X
UCHL1 RPS7 ALKBH5 CCDC85C LDHA MBD2 TMEM267 MAN2B2 B4GALT1 ZNF462 RPE EXOSC5 TTI2 RPS29 CTDSPL2 METTL9 PHLPP1 DCAF12 CARD11 KCNN4 RAD51 PREP COX7A2 USF2 SPNS1
NUDT3 MELK MAP7 ABCB1 RBBP4 TXNDC16 LGALS9 HAUS4 TMPRSS3 ATF3 SEC22C SEC22A VEGFB WHRN FLOT1 IKZF3 SHMT1 DBF4 SMC1A POLH CNOT9 STEEP1 ICMT GDF11 FADS2
ATF4 BCL2 NPM1 TFDP2 VPS16 ARL6IP1 ERO1A RCN2 RRM2 RPL39 HSPA14 RPS15 JAGN1 IDE RPA3 SLC71A2 CCT5 ADAP1 KLHDC2 SURF6 PLEKHH3 EHD2 CBX6 SGO1 LMBR1
WTAP CRHBP POLR1C KANK1 GEMIN2 ARHGEF33 RPS11 KLHL14 CWF19L1 RPL24 NUP133 P2RX3 CHD1L THY1 RPS21 PBK EIF4EBP1 PHF21B TTLL1 SMARCE1 POLR3C SNX5 COPS4 LMO4 GPAM
RELL1 YIPF5 MTX2 TXNRD3 PPM1F MLH3 ALPL SLC49A4 ANAPC5 KDM1A MPHOSPH6 TMED3 ZNF740 PPM1D ZCWPW1 NCAPH ETV5 CPNE8 ARL6IP6 MTHFD2L BCKDHA ZNF496 CHCHD10 HACL2 SLU7
RAMAC THBD GAPDH PPFIA1 DHCR7 TRIB1 RGS10 RAB35 MRPL35 BRD7 PFKP MTA1 PER1 ST3GAL6 BUB3 EHBP1L1 SHMT2 DCPS FANCL HLA-DOB SUMO2 RPL6 UHRF1 DDIT4 BSN
C18orf54 GTF2B GFER ASNS BNIP3L ATP5MG CAMK2N2 RAB4B CCNA2 NSDHL DCLK2 QARS1 CDC45 EGLN1 RPS19 IFT22 EEF1B2 HMCES SUCLG2 CRBN INTS10 BRI3 GNB1 DNAJC9 RPIA
TIAL1 KY PDE1A GGA2 IDH1 APOOL CD248 PRDX4 TIMM21 SWAP70 KLF8 GSTZ1 MVD TBL2 ARL1 UBQLN1 MRPL46 PSIP1 OSBPL9 TMED7 KCTD15 ECHS1 SUB1 UBE2L6 RPL15
VAV2 DDX54 IQCB1 TSR3 RPL29 LIG1 SEPTIN11 ITIH5 CARM1 NARF PPP2CA SORD CDC25B SMYD2 WAPL MYNN LRPAP1 COMMD1 COBLL1 MARK3 PTPN9 NEK2 GRHPR ZNF787 EAF2
CREG1 SAE1 RCBTB2 CTSS NEIL1 SKA2 IARS1 FH SPIB SLC1A5 ANAPC11 CD2 ZFAND1 SFMBT2 IRAG2 RTN4R ABHD8 KIF22 MARCHF5 WRAP73 TPST1 AHCY FMC1 PLIN3 GFI1
SEPTIN10 SLC30A4 UQCRQ AGPAT5 SARS1 IL27RA PIM2 PHGDH TTPAL MPHOSPH10 VTA1 NAA38 TET1 RPL14 CDKN1B ARFGAP3 HCN4 TPI1 LHPP BTF3 RPL17 NDUFV1 PPP2R5A USP11 C1orf122
MORF4L1 CACNA1I HLCS HAX1 SYS1 GARRE1 MYL4 ZNF629 ASB3 ACSL3 RWDD1 EFCAB11 GLO1 SRSF3 SSRP1 MYL10 IMPDH2 FEN1 PDXP CHAC1 CHD3 MRPS7 CDT1 NFIX CCR7
INTS15 GALNT12 CCNG2 MCM7 CDYL2 ZFP1 GPT2 MDH1 PRXL2C P4HA1 SMIM10L1 CLIC4 NPEPL1 RPN2 PPIA TDG MARS1 RPS8 SLC4A8 RNF123 UCHL3 LTK DERA GOPC ADGRL1
RPS6 MRPS23 NXN NUSAP1 PPM1A STARD7 KIAA0040 TENT2 TADA1 RPL35A MAN1A2 SLC6A9 DCBLD1 PER2 LAT ORAI3 ABL1 RBBP8 MTDH RPS27A HVCN1 NDFIP2 DDX39A DEF6 PSMA2
GPCPD1 SPRED1 NDUFB9 SMIM20 ARVCF CA3 HIKESHI CHST3 BCAR3 ERI1 PLK4 SLC7A1 SEMA6B KIRREL1 H3-3A PWWP2B TRIB3 COX7A2L CSF1 RRP1 ATXN7L3B PNRC1 ARHGAP27 B3GNT5 PCDHGB4
MTFR1 AK6 RCOR2 RAP1A NDUFA1 CENPC TMPO JMJD7 CAPN2 TMEM229B MTHFR ALDOA PPM1H DEF8 BST1 SNX2 FBXL5 PIPOX SELL RPS20 CHAF1A AGPAT3 ZBED3 KATNA1 CYP51A1
PSMA6 COASY PCIF1 MFF PMVK ELP3 NTAN1 CCT4 PDHB ATP5F1E SLC17A8 STAMBP MAP3K10 ATP5MJ RPS25 PNPLA8 TAX1BP1 KMO PHPT1 MXI1 RBM3 PSAT1 CKS1B SLC25A16 CCDC50
MTSS1 MINPP1 TREML2 KLHL22 GALK1 LPAR1 CEP78 RPL4 EXOSC9 CDC42EP3 PSMD8 FAM162A ERP29 ZDHHC13 ZNF76 CD22 CITED2 POLM PFKM ATP1B1 NUP50 RNF141 TXNL1 BMPR1A PCED1B
DUSP10 RMI2 SBK1 RHEB SLX1A OSBPL2 TMEM258 SEPTIN6 RPS18 SNX27 IDH3G TCEANC HOOK1 SMIM14 RPL11 SERP1 ST7 UBASH3A SIGMAR1 METTL25 PALM MRPL40 CDKN2AIP RPL36 AARS1
RGS18 SYCE2 RPL8 FABP5 BCAP29 OTUB2 CENPS MCM2 RPL19 FGD6 PLIN2 RHOH TAF5 PIP4P1 BUB1 PQBP1 TRMT2B ZC3H12D H3-3B MLLT6 COMMD2 TRMT112 KLHL25 NFKBIA MTRES1
POGK IPMK NXT1 ARMC10 NAB1 CPEB1 BRME1 DDX56 CARS1 ARHGEF28 PSMC6 MRPL41 RAD1 AP3S2 CDK5RAP2 TMCO1 VPS4A NDFIP1 GNGT2 SLAMF7 CCS EXTL2 RPS28 NAMPT PTPN6
YARS1 SLC35E3 PTPRA SLC25A15 DDX24 PPP3CA TLR4 GTF2F1 ATG12 TRIM35 PRDM16 PRCC IRF2 EPB41L2 FOXF2 ALDH1B1 HJURP PHB2 PDHA1 STAMBPL1 SLC33A1 MIB2 STX18 PHYH TMEM132E
ARL14EP DBI CXCR4 KIF2C MRPL9 SURF1 SPPL3 NUCB2 PRSS23 COX5A BACH2 CLPX COQ2 INPPL1 SPSB3 NEMP2 AGGF1 UBTD2 WIPI2 RNF227 PFKL BLMH XPOT ARL2BP HIGD1A
DHFR SMIM15 STK4 RPL27 ANKZF1 MTOR CCNI NCAPD2 CD24 MZB1 MTHFD2 PSMC4 PRDX3 PPA2 SCAND1 MRPS35 APLF DUSP22 WDR82 CD48 RAPGEFL1 ABHD17A ALDH18A1 RPS26 TMED10
TSFM FBXL6 PGK1 FBXO33 UBE2E3 ASRGL1 EIF3M TPRKB ERI2 INSIG1 PCCA
